CPC001 HCC515 24H-pdgf receptor tyrosine kinase inhibitor i-10.0
Homo sapiens, Enrichr library LINCS L1000 Chem Pert

Set type: genes differentially expressed after treatment with a drug or compound
Resource: https://clue.io/

Up-regulated or higher (94):
RAP2A PLCE1 DNMT1 SYT1 LY75 CLEC1B JUN EMCN MAU2 GABPB1 ALDH9A1 DNAH9 MTERF4 APBA3 HTR5A ABHD6 TADA3 RFX1 SNCA CRTAP SLC27A3 CDH3 INTS9 IL17RC PRKX
DCAF10 KIF18B SYT11 PAPOLA BTBD2 CCND2 ECPAS RAD50 GRID2 EPOR MVB12B CDHR1 DICER1 PRPF4 C2CD5 CYP2W1 ALDOA AKAP13 NR0B2 RIPOR1 CEP76 IGF1R SMC1A PPCDC IL6ST
PDLIM4 ABCA1 GMFB IFNAR1 NFATC3 CCKBR DYNC2LI1 CAT ATXN10 EXOSC4 HNRNPF ASRGL1 IGF2BP2 ADCY2 C5 CRBN CLEC2B CCL25 KDM4C NR4A1 ANGPT2 COPZ1 KAT7 ATP8B2 KHDRBS3
PSORS1C2 THAP11 DRD2 FSD1 NR0B1 PKLR SFRP1 PRY CDX1 LGALS8 EI24 TBC1D1 CDK5R1 TRIM13 KAT8 BTF3P11 CBLL1 INSL3 CPD

Down-regulated or lower (100):
GAS2 TRPV6 IKBKE AKAP13 CYFIP1 CALCB ADAMTS9 ZSCAN2 HPCAL4 CLDN7 SBSPON PRLH KDELR2 BLNK CNTNAP2 GUCY1B1 CFLAR HLF ACSBG1 ZNF862 CETN3 CALCRL AAGAB PMS2P3 IL1R1
ASMT CCHCR1 SPATA6 PSMC6 COMT HCN2 GM2A ANK2 APOA1 GPRASP3 ATP2C1 ERG SMAD3 BCL2L10 ADAMTS2 ARHGAP35 CREBZF AGPAT2 EIF5A AP1M2 UGDH CREBBP GOLGB1 CAPN1 CLDN14
DMAC2 GABBR1 TNIP1 GSTZ1 B4GALT7 ZSCAN18 CALU EIF2D DLEC1 STAT5B B4GALT1 DYRK1B ZNF821 DIDO1 ADCY2 AZI2 CLEC7A AKR1C1 EGFR GATA3 CACNB1 QTMAN DCPS BABAM2 CHD4
AQP1 ATXN7L1 CAV1 ATP2A3 CIB2 BRAP DNAJC9 AGK EED LAMA4 CBFA2T2 C19orf53 CD7 DPF2 CCDC40 CDK2 DOCK5 RAI14 ARHGAP15 COL8A1 PRKCQ DNAJC4 COBLL1 DHRS2 PPP1R17
